Organism: Homo sapiens
Source: Enrichr library LINCS L1000 Chem Pert
Set type: genes differentially expressed after treatment with a drug or compound
Resource: https://clue.io/

Up-regulated or higher (133):
ACAA2, ADCY2, AHCYL2, AKR1B1, ALDOC, ALOX5AP, AMPH, AP1S1, APC2, APOBEC3A, APOE, APOOL, ARL2BP, ASB4, ATP2A3, ATP2B1, ATP2B3, ATP5F1D, ATXN10, ATXN2L, B4GALT4, B9D2, BCL10, BCL7C, BMP3,
BRD3OS, CAST, CD24, CDC14A, CEP57, CHML, CLIP1, COLGALT2, CYP1A2, DCAF11, DDB2, DICER1, DIPK2B, DLD, DNAJC6, DTNA, EI24, FBXO24, FGA, FN1, FRZB, GAPDH, GUF1, HAVCR1, HEBP1,
HLTF, HSPA1L, HSPG2, HTR5A, HUNK, HUS1, IDH3B, IDUA, IER3IP1, IFNGR1, IFT81, IGHM, IL22RA1, INO80B, ITGA2B, ITGB4, ITGB5, ITGB6, ITPR1, KCNJ16, KCNMA1, KLK3, KNG1, KRT19P2, LDB1,
LMO4, LOX, LPCAT4, LSM14A, MAP2K2, MAP2K7, MARS1, MEIS3P1, MIS18A, MT1G, NAV2, NBR1, NCR3, NDUFS3, NOP14-AS1, NOX4, NPAS2, NPEPL1, NPHS1, NPM1, NPR2, NPRL3, NR2E3, NRF1, NRP1,
NRXN2, OSBPL7, OSM, PDK3, PEBP1, PGRMC1, PIGF, PKLR, PLEKHA6, PPP1CA, PREPL, PSG1, PSMD10, PTGDR, PVR, RAB3GAP1, REEP4, RPA1, RPAIN, RREB1, SOS2, SYNRG, SYTL2, TAF6, TAOK1,
TCF12, TM4SF1, UBQLN2, UBR7, WBP1L, WNT7A, WSB2, ZNF329

Down-regulated or lower (94):
ABCC3, ACO2, ACSL5, ADGRB3, ADGRG1, AGK, AKR7A3, ALDH6A1, AMDHD2, APOC4, APPBP2, ARHGEF40, ARMH3, ARNT2, ARTN, ASB1, ASGR2, ASPHD1, ATP2A3, ATP2C1, B3GALT1, B4GALT3, BCAT2, BMPR1B, BRCA2,
BRD4, BRF1, BTN3A1, C2CD2, C6orf62, CACNA1I, CADM4, CALB2, CCL5, CCT8L2, CCZ1, CD47, CDKN1C, CHD3, CHIC2, CIC, CLDN9, CLOCK, CREBL2, CRYZ, CSNK1G1, CUL4B, CYP2C9, DAXX, DDR1,
DEGS1, DENR, DIAPH1, DLGAP4, DSP, EGFR, EGR4, EHMT1, ELK4, ERG, FAM50A, FEZ1, FGF18, FGFR2, FPR3, GCAT, GDI2, GFI1B, GGTLC2, GPATCH3, GPRASP3, H2AC8, HNRNPH2, HNRNPH3, HROB,
KDSR, MAMLD1, MELK, NGRN, NPEPL1, NRAS, OXCT1, PGM1, PROS1, PSME2, RAB27A, RPN1, SKP1, STAT5B, TFDP1, TSPAN6, VPS28, XPNPEP3, ZC2HC1C

Set: CPC017 A549 6H-jak3 inhibitor vi-10.0
